CPC006 HEPG2 6H-piplartine-10.0
Homo sapiens, Enrichr library LINCS L1000 Chem Pert

Set type: genes differentially expressed after treatment with a drug or compound
Resource: https://clue.io/

Up-regulated or higher (83):
TG, MARS1, AKAP8L, NR2E3, SLC25A13, BRD3OS, KLK13, EIF4B, PMPCA, DNTTIP2, ZNF10, KNL1, C6orf62, PVR, JPT2, CDHR1, CDH3, IGHM, ANK1, CCDC144A, FBXO21, STX1A, EPS8, PRPF18, BBLN,
FBXL6, GRIK1, AMDHD2, PNLIPRP2, BCL7C, AMIGO2, NR0B1, C5, HSPH1, KATNA1, APOE, DERA, ZNF586, MELK, NR0B2, VAMP2, CEP104, THAP12, RARB, DKK3, HSP90B1, ADH5, KAT7, UBQLN2, HMOX1,
LHFPL6, CALU, ETV2, ODR4, FER, CASP1, IGFBP2, CCL25, DOCK6, IGFBP1, NPBWR2, RAD50, SYTL2, SYNGR3, HUNK, PMP22, FOXC2, CNTN1, DICER1, NHLRC2, HS3ST1, SH3BP5, CCND2, NR2F6, BATF,
ST3GAL6, ACO2, PPAN, EI24, AAK1, ELF5, P4HA2, ITGB3

Down-regulated or lower (23):
- ARID3B (AT-rich interaction domain 3B)
- FCER2 (Fc epsilon receptor II)
- CALML4 (calmodulin like 4)
- FKBP4 (FKBP prolyl isomerase 4)
- SPAG7 (sperm associated antigen 7)
- PROS1 (protein S)
- COMMD9 (COMM domain containing 9)
- TOP2A (DNA topoisomerase II alpha)
- ASB4 (ankyrin repeat and SOCS box containing 4)
- ASF1B (anti-silencing function 1B histone chaperone)
- NUBP2 (NUBP iron-sulfur cluster assembly factor 2, cytosolic)
- NALF2 (NALCN channel auxiliary factor 2)
- SMYD3 (SET and MYND domain containing 3)
- ASMT (acetylserotonin O-methyltransferase)
- EPAS1 (endothelial PAS domain protein 1)
- ATXN10 (ataxin 10)
- HS3ST1 (heparan sulfate-glucosamine 3-sulfotransferase 1)
- ATP5MG (ATP synthase membrane subunit g)
- SESN1 (sestrin 1)
- KRT10 (keratin 10)
- DIPK2B (divergent protein kinase domain 2B)
- NRP1 (neuropilin 1)
- BABAM2 (BRISC and BRCA1 A complex member 2)
